NUP153
Homo sapiens, Harmonizome dataset CM4AI KOLF21J CRISPRi Gene Perturbation Atlas

nucleoporin 153kDa. Nuclear pore complexes regulate the transport of macromolecules between the nucleus and cytoplasm. They are composed of at least 100 different polypeptide subunits, many of which belong to the nucleoporin family. Nucleoporins are glycoproteins found in nuclear pores and contain characteristic pentapeptide XFXFG repeats as well as O-linked N-acetylglucosamine residues oriented towards the cytoplasm. The protein encoded by this gene has three distinct domains: a N-terminal region containing a pore targeting and an RNA-binding domain domain, a central region containing multiple zinc finger motifs, and a C-terminal region containing multiple XFXFG repeats. Alternative splicing results in multiple transcript variants of this gene. [provided by RefSeq, May 2013] (NCBI Entrez Gene Database, 9972)

Set type: gene perturbation
Association: gene-gene perturbation associations by differential expression of gene A following perturbation of gene B
Measurement: gene expression by RNA-seq

Increased expression (481):
P2RY8 THBS2 ERMP1 RHPN1 CNTD1 NTF3 CELSR2 MSH4 MST1R MSR1 RBM48 CADM3 CYLD SLC25A28 VSIG1 FAM133A SLCO5A1 GPR3 CCDC7 ZKSCAN1 EGFR SACK1E JUNB HAVCR2 C19orf84
CST6 SNTA1 EVA1C RUNX2 PRR14 CXCL6 PDE11A MEGF11 SERPINB1 PLK5 U2AF1L4 NUDT13 ANKZF1 MISP3 GARIN2 CIAO3 H2AC13 GSDMB EFS SPEG SLC26A1 DACH1 HOMER3 PRELP ZNF667
CDNF TM4SF1 HGF AGFG2 RAB1A GFRA1 PCDHB3 PNMA6A SERPINE1 PRMT8 NPAP1 ZBTB4 MYO1F GRHL1 GOLGA2 SMOC1 SRR GALR1 ZNF503 ZNF501 DENND6B STK17B DAAM2 B3GNT4 ADAM32
KITLG RXFP1 MSS51 ADH4 SLC16A14 TACC1 SIRT2 TMEM74 MED18 C1orf21 ZNF324B COL8A2 COL16A1 TRIL PLEKHB1 TGFBI CACNB1 PTGER1 BRMS1L ARSI LEMD1 ALDH16A1 BIRC6 TNFAIP3 ZNF230
RABL2A CACNA1H RWDD3 TCHP ECEL1 PKD1L2 PKD1L3 GABRA6 HYAL1 ACTR2 PPP1R1B ZBTB41 TMEM191C CPB2 OCSTAMP PRSS35 PDE7B PTGES3L KIF25 GJB5 QRFPR BOLA2B TCP11L2 SHROOM1 HEY1
HTRA1 HTRA3 PNLIPRP2 GPR39 CAPN6 CAPN5 POMGNT2 LRRC75B NHLH2 GBGT1 HS1BP3 NHLH1 NBPF14 TRIM38 DECR2 MYZAP UTF1 CYP2C8 APOBEC3G SLC2A8 GSG1L TMOD4 TMOD2 ZNF79 TLCD3B
CASTOR1 PHETA2 ODAD3 DEUP1 LRMDA H4C13 H2AC4 C2orf92 PABIR3 INKA2 CALHM6 GIPC3 H2AC21 SAXO5 NIBAN3 SEPTIN1 SEPTIN5 MINDY4 GUCY1B1 CFAP418 PIERCE2 AGA-DT KBTBD12 SERTAD1 PYDC1
TNFRSF18 PRRG4 CKM VASH1 MTMR1 HAP1 CDK6 CCDC92 TRIM68 CLDN1 PKNOX2 SPDYE1 ACTL8 SLC4A10 PTPRE KCNC4 TFPT PCDHB11 CRAT SLC25A10 IL7 RNF212B RPH3AL GPR85 TMEM114
SYT13 STAC3 TBC1D9 ATP4A FASTKD5 BHLHE41 BST1 SFT2D3 RBM44 KTI12 PGF SCIMP AMY2B CCK ZNF256 PIWIL2 TCF24 LENG9 CYP4V2 ATP2B2 TMEM190 IRF2BP1 ZNF841 HSPB2 ZNF846
SULT2B1 CYP27A1 TEX11 CHST4 ELN SFRP5 OMG RNF128 MFSD6L NBPF8 NBPF9 DDX24 BANK1 CCDC88B ERMAP ZNF385C EPHA8 MAGEA9B GREB1L SLC30A10 C19orf81 SLC7A7 ZNF211 LOC730098 RGN
TAPBPL AZIN2 ABCB6 FZD9 FZD4 MAPK11 FAM47E MAML3 SKAP1 ECE2 G0S2 EDN1 PLEKHN1 ZNF420 ZNF428 INPP4B CCDC24 ADGRA2 EVA1A HTR1A ANKRD63 CACTIN MTRF1 ZNF784 CPA2
RARB CD53 WFDC1 FAM8A1 MAPK3 ACBD7 TTBK2 KIAA0513 SAMHD1 P2RX5 DACT2 FLVCR2 ALS2CL EFHC2 SCARF2 F10 SMAD9 TIPE1 SSC5D PCDH10 IL40 BCL6B TAGLN3 USP38 B3GAT2
DHRS4 GPRC6A TRAF1 CEBPD IFI27 OPTC TCF7 DBP VPREB3 SPATA17 TFCP2L1 MAP4K1 GPR146 LOXL4 HLA-F ANPEP SIAE HRC CYSRT1 NLRX1 SPPL2B DLGAP3 OVCH2 HLA-DQB1 ENTPD6
BTG4 PATL2 TUBG2 RNF32 PRR22 ZNF266 ITPRIPL1 RAMP1 TSPEAR SGCZ SGCG WNT4 DTNBP1 ALG10 CYP4Z1 HSD11B1 CISH TPPP3 ADGRD2 SCD5 NCKAP5L NAT16 PLD1 LAMP3 APOL6
CLPSL2 SCNN1B ZNF750 KCNJ10 KCNJ11 RTN4RL1 BCL2L10 CD8B SLC19A3 GSC2 EFCAB10 ANGPTL7 SGSH SDSL N4BP2L1 ZNF829 RIN2 CALCOCO1 PARP15 CKMT1A MOB4 FADS2 HS6ST3 MYO1D RANBP2
SLC25A6 TNFRSF13C ECD DAPK1 URGCP PFKM CYBC1 FABP3 UTP15 ZFAND4 PLEKHA6 RNF31 PPL CUEDC2 USP12 ZBTB20 SYT6 RPL21 NIPSNAP1 BCL10 UIMC1 MYL12A TFAM PPM1E SASS6
NDRG3 SYNE4 NAT14 PCMTD1 HSPA5 RANGAP1 MBD3 PDLIM2 EZR N4BP2 SNRPB2 SNX1 PSMG1 UNC119 DSG2 FCHSD2 ZBTB44 PALS1 SNRK PLAA ANGEL2 ZNF593 KDM4C NFIB RTKN
SLC39A8 LRRC75A KBTBD2 LIMK2 CNOT6L HDGF GGCT XRCC4 DYNC2LI1 UTP11 GOLIM4 TET1 STK25 ZBED1 TMEM208 AHCYL2 NSL1 PRELID3B COPS5 NBPF12 GPHRB EPSTI1 SUMO4 ATP10D ZNF181
FRMPD3 SPX SMYD4 HMG20B FOXL2NB DNAI3 MATN4 VPS9D1 MAP10 HEBP2 TMEM41A SOX2 ZNF200 RELL1 SHISAL2A ZNF470 SLC3A1 IGSF11 NGEF FKBP3 AHNAK NUP37 SLFNL1 CNGA4 MYBL1
SNAP29 LAMP2 TBL1X REEP3 MED17 TENT5B

Decreased expression (287):
FANCG, SLC37A1, RNF11, CDH13, ZNF598, TEX30, AEBP1, CNN1, CHAC2, ARSJ, ZNF84, FAM221A, THAP5, C6orf132, MMS22L, STIM1, MBTPS2, DOCK11, NEK7, LMNA, GALNT12, CSNK1A1, SRRM4, TXN, STT3A,
CD109, AXIN1, ACADM, WDR86, NFU1, KIF23, ELAVL1, DYNLT1, ABRAXAS1, LZTS2, TRIM4, LAMA2, BRMS1, GM2A, TESMIN, ALG1, ACYP2, RABEP2, LACTB2, NARF, CCDC174, GNE, VCF2, KANSL2, BUB3,
CNOT11, FBXO30, TES, FARP1, DNAH9, ANKRD13A, OTUD1, SHKBP1, KCNC1, ABCC10, PDE8B, TMEM87B, H2AC14, ZNF224, CREB5, CCDC200, SH2D3C, CSAD, PAK5, RARRES1, FGF8, NPRL2, CHAC1, LRRC37B, SLCO4A1,
PRSS48, HMGCL, MEGF9, NECAB1, ZBTB14, ZMAT1, DNAJC4, PPM1M, PAPPA2, BIVM, RNF135, LMBRD2, ARAF, ACTR5, MFSD2A, PAFAH2, GTPBP2, RNF182, TUT1, ST8SIA3, NR2C2AP, BCL2L11, NOX4, PRAF2, MAP7,
TMEM255B, NR6A1, CDADC1, ZNF384, SH2D4A, PTRH1, CDC42EP1, BCL2L2, PHLDA2, ANKAR, ZHX3, CPEB1, DCX, DAB2, LSM4, PREX1, PLCD1, LRRC9, PIDD1, KIAA1549L, MED12, NOL4L, EIF5AL1, ANKRA2, TAF1C,
DNAI4, PEF1, SERPINI1, MICOS13, VPS26B, MX2, LPAR2, ADAMTS8, ALDOC, GRAMD4, DNLZ, GRPEL2, AXL, CNOT8, XYLT1, CLDN6, FREM1, LAMTOR2, ZNF678, CS, ARFGEF2, MRPL45, ALDH2, DAZAP2, NAALADL2,
PLCH1, AMBRA1, MRPS34, NEMF, APP, CTNNBIP1, CSE1L, DOCK5, TSHZ3, TTC3, CAMLG, GTF3C3, PDP2, INTS1, FASTK, BRAT1, PROCA1, FAM131A, RUBCN, HELB, CPT1C, PRKCI, ALG11, CDIN1, FOCAD,
LIG1, CFAP36, ZC3HC1, PANK2, FHOD3, METTL22, POLE2, ATPAF1, GDPD1, TLN2, SPTBN1, TOX4, TTL, PPP2R1B, PTPMT1, RYR2, ZNF326, CENPF, PTPN1, NOC2L, ABCC8, KRABD4, IPPK, EIF2B2, JAK3,
SLC51A, MLH1, RDM1, ABCA1, SGSM2, ZNF433, IDS, COPS7A, RGS3, SNX21, LMF1, HARS2, ARHGEF5, REL, ATP6V1E2, KCNMB2, SNX32, KLHL24, KATNIP, RIC8A, LY75, FAM174A, TAP1, GIPC2, RADIL,
SERPINF1, NDEL1, PRMT6, TNFRSF10D, PROSER2, MOXD1, LMAN2, FBXO36, MED19, TRIM5, ZNF33B, DDAH1, ALDH3A2, POLH, SUN1, RNF146, TSPAN17, L3MBTL4, ANTXR1, CPD, HAUS3, CALB1, PDK1, SLCO1A2, ERCC5,
ZNF736, SULT1A3, SEMA6B, NBPF15, COLEC11, NR1D2, ZNF212, TOB1, TSPAN31, BICDL2, SLC15A1, BRD3OS, PNMA1, CCDC149, RNF122, RUMY4, ESRP2, BAK1, MKRN2, USP19, HEATR5B, ESR2, SLC10A7, MIF4GD, TBC1D13,
PPOX, MOSPD3, RAB35, GLIPR2, AMER1, PTCD2, CLCN6, C5orf24, VPS37B, SLC19A2, FAM81A, WWOX
